wnt-c59
Homo sapiens, Harmonizome dataset LINCS L1000 CMAP Chemical Perturbation Consensus Signatures

Set type: small molecule perturbation
Association: gene-small molecule associations by differential expression of gene following small molecule perturbation
Measurement: gene expression by L1000 assay

Decreased expression (1):
- SNAP25 (synaptosome associated protein 25)
